Organism: Homo sapiens
Source: Harmonizome dataset LINCS L1000 CMAP CRISPR Knockout Consensus Signatures
Set type: gene perturbation
Association: gene-gene associations by differential expression of gene A following perturbation of gene B
Measurement: gene expression by L1000 assay

Increased expression (250):
PRDX2, PTGS2, EPHB2, MECOM, EMP2, SPARCL1, ID1, MGP, SORD, MDFIC, ZDHHC6, SCD, FZD6, TMT1A, GLOD4, CEP55, USP7, SLC37A4, FBXO5, MRTFB, POLE2, PTPRN2, BEX1, GRIA2, IGFBP5,
CST3, ID4, VWF, MATN2, LGALS13, FXYD6, CASP2, ENO2, ELOVL6, MAOA, THYN1, HS3ST1, SPC25, VBP1, HADHA, DLGAP5, PTCH1, MSLN, PLA2G2A, TFPI, PEX2, INSIG1, MT1E, CPVL, FGFR3,
NCAPD3, ARL6IP1, NDC80, HBB, NMU, AQP1, TSPAN7, RPS4Y1, CCL18, CD302, CPE, LYZ, NRN1, THAP12, NUCKS1, NIPSNAP2, GINS1, PAN2, CD93, FKBP5, LMO3, OIP5, ACKR3, SORL1, TAF9B,
NTS, PPA2, MYO5C, RFC5, SERPINA1, FOXF1, TMEM100, DCK, F13A1, GIMAP6, DEK, EIF5A, GOLPH3L, CCP110, PCP4, DDHD2, CFI, KIF15, LRP4, HMGB1, ALDOC, MAD2L1, OLFM4, TMEM106B, RPA3,
TRMT5, PRKDC, LMNB1, CCNA2, B3GNT1, DUOX2, HELLS, PLK1, IFT52, DCXR, ASF1A, RPRD1A, PLCB1, ACSL5, ANOS1, ALCAM, FABP6, DUT, MYH11, PLPBP, REG3A, BMI1, RNASEH2A, ARL3, FUCA1,
NCAPG2, PSIP1, FABP1, PRIM1, KIF11, CHN2, KIF18B, PALB2, F8, FERMT1, RMI1, SNAP25, NEK2, PLSCR4, HMGB3, PPP3CA, TSPAN5, OLFM1, GPA33, NEIL3, ARID4A, SYT1, NTRK2, NR3C2, SHLD2,
DCPH1, HMGN2, LMO2, ABHD10, SFTPA2, NSL1, ERLIN2, DHRS2, TPSAB1, EFCAB11, SULT1B1, ADCY3, WFDC2, FAM107A, ATAD2, HNRNPL, CCNE2, CCNF, SUCLG2, CDCA4, CNOT4, ALG5, COMMD10, FLOT2, PBX1,
CLCA1, RBBP4, ARG2, ASF1B, GPC3, NRGN, COQ2, RHOA, NUDT21, KLHL23, PRDX3, PAK1, ANP32E, NEK4, SFTPB, CDK1, UGT2B17, SHCBP1, SLC25A15, GPM6A, SLC35A5, FIS1, BUB1, IL33, CKAP2,
SCG5, SEC23A, IMPA2, LIPT1, TMEM106C, OPHN1, NCAM1, TXNIP, SPARC, CA9, KRCC1, SUB1, CASP1, GIMAP4, JADE2, GSTO1, TFDP1, SUZ12, TSPAN8, GSTA4, DEFA6, ITPK1, PIGK, STON1, ADIRF,
TMX1, ATF1, GSTT2, DCTN4, FGL2, SPON1, STXBP2, TOP2A, DMBT1, ACACA, RAB22A, HEY1, TIMELESS, PRMT2, NPC1, MKI67, AMD1, CDKN2C, CTNNAL1, ANKS1B, TNFSF10, ZBTB18, RUFY3, TADA2A, CDKN3

Decreased expression (250):
CHAC1, SCGB1D2, SCGB2A2, PEG10, HSPA1A, ATF3, XIC, SCGB2A1, SSBP2, PERP, SIK1, GADD45A, RND3, PLAAT3, HMOX1, KRT23, SERPINB2, MX1, CRYAB, KRT14, SLC5A6, MAP7, NVL, KLF6, RFTN1,
CRISP3, TUBB2A, AZGP1, TFPI2, LTF, PLK2, MVP, DNAJB2, S100A9, ISG15, PPP1R15A, CDKN1A, NFATC3, GABRP, IER5, THBS2, H2BC5, HSPA2, AMIGO2, TUBA4A, CTSD, CYP1B1, IRF7, H1-2, KRT7,
APOD, SFRP4, H2AC6, JMJD6, ZNF91, HBD, WASHC4, BTG1, IFI27, IFRD1, KYNU, HTRA1, DEPTOR, BBOX1, PTP4A1, TUFT1, DIPK1A, ASS1, PRSS23, YBX3, EFHD1, INHBA, SLC3A2, SLC7A5, LCN2,
H2BC12, GEM, PIP, GAS1, PRPF4, HSPB1, CD22, TOX3, DSP, OAT, VTCN1, CLTB, POLDIP2, PBX3, IPO13, DUSP5, ECM1, NRIP3, RASGRP3, PTK2B, CYB5R1, DUSP10, BEX4, CXCL12, CITED2,
SLC2A3, NEU1, MMP9, FTH1, DEGS1, SGCE, TFRC, UBE2L6, DDIT3, CAPN3, AMOTL2, SNAI2, HLA-DQA1, TCL1A, MYO1E, ADM, INAVA, CRABP2, MYC, ANGPT1, DCN, DNAJC12, MAP1LC3B, S100A14, GULP1,
PDZK1IP1, PLCXD1, MIR22HG, SERPINH1, TBC1D8, ASNS, SWAP70, IFI44L, DDX21, AK1, FST, CILP, CXCL8, BIN1, PHLDA2, PXDN, RRAGC, KLK5, HSPA6, MLPH, BTF3P11, GPRC5A, FHL2, ENAH, RBMS1,
STC2, ATF4, DEFB1, S100A7, ACTA1, S100A8, CD52, LYPD3, MFAP5, TTC39A, CALML5, LAT2, NT5E, TIPARP, ITGAM, PRG2, PAX5, TRIP6, GABARAPL1, YPEL5, CLC, RNF167, TNIP1, AKAP9, CYP4B1,
BASP1, CD19, MCOLN1, TMPRSS4, CEBPB, ATP6V1G1, HOMER3, IGLL1, SLC1A1, LMCD1, KRT81, AREG, TUBB2B, AVPI1, OSR2, POLR2D, VPREB3, CTSA, RABGGTB, PLA2G4C, AQP3, ZNF331, RAB9A, HOXB2, MGLL,
KDM6B, EXT1, FGFR1, RGS16, SOX9, ARHGEF2, DNMT3A, PXDC1, G0S2, ZIC1, KRT16, COMP, VNN1, ALOX5AP, RGCC, PDGFD, CD248, IL32, CTH, IFI6, SQSTM1, VAMP1, NEAT1, P2RX5, MAP9,
LARP6, MMP11, MYO6, PRKAR2B, PMAIP1, SUGCT, ZFP36, CCN2, SAMD4A, FHOD3, ACTN1, CRABP1, YRDC, EHD1, CCND3, GADD45B, MYH9, RIPK2, IFIT1, PABPC4, DNAJC2, RBPMS, HSPA5, SGK1, GAL

Gene set: LAMP5
lysosomal associated membrane protein family member 5 (NCBI Entrez Gene Database, 24141)
Link: https://ncbi.nlm.nih.gov/gene/24141
